Organism: Homo sapiens
Source: Harmonizome dataset LINCS L1000 CMAP Signatures of Differentially Expressed Genes for Small Molecules
Set type: small molecule perturbation
Association: gene-small molecule associations by differential expression of gene following small molecule perturbation
Measurement: gene expression by L1000 assay

Increased expression (34):
P4HTM, TFF1, DNAJC12, LAMB2, TACC2, DAB2, TM4SF1, CD55, RAMP1, TENT5A, 1060P11.3, DDX3Y, ASMTL, MTSS1, S100A9, YPEL5, RPS4Y1, QPCT, IRS2, NNMT, FOXO4, CTSA, SOX4, KLF2, PDZK1IP1,
DUSP6, HPGD, MAP7, TSC22D1, BEX3, RBKS, CLDN10, CYFIP2, TFF3

Decreased expression (43):
- AK4 (adenylate kinase 4)
- ANP32E (acidic nuclear phosphoprotein 32 family member E)
- ANPEP (alanyl aminopeptidase, membrane)
- AP1S2 (adaptor related protein complex 1 subunit sigma 2)
- CADM1 (cell adhesion molecule 1)
- CDC20 (cell division cycle 20)
- CDC6 (cell division cycle 6)
- CENPU (centromere protein U)
- CXCL10 (C-X-C motif chemokine ligand 10)
- CXCL11 (C-X-C motif chemokine ligand 11)
- CXCL9 (C-X-C motif chemokine ligand 9)
- E2F2 (E2F transcription factor 2)
- ENO1 (enolase 1)
- FABP5 (fatty acid binding protein 5)
- FABP7 (fatty acid binding protein 7)
- FOXM1 (forkhead box M1)
- GALE (UDP-galactose-4-epimerase)
- GBP1 (guanylate binding protein 1)
- GOLT1B (golgi transport 1B)
- GPM6B (glycoprotein M6B)
- IKZF1 (IKAROS family zinc finger 1)
- ITPR1 (inositol 1,4,5-trisphosphate receptor type 1)
- LMNB1 (lamin B1)
- MCM4 (minichromosome maintenance complex component 4)
- MLLT11 (MLLT11 transcription factor 7 cofactor)
- MMP12 (matrix metallopeptidase 12)
- MYBL1 (MYB proto-oncogene like 1)
- MYBL2 (MYB proto-oncogene like 2)
- NLRP2 (NLR family pyrin domain containing 2)
- NUCKS1 (nuclear casein kinase and cyclin dependent kinase substrate 1)
- PLOD2 (procollagen-lysine,2-oxoglutarate 5-dioxygenase 2)
- RECQL (RecQ like helicase)
- RFC2 (replication factor C subunit 2)
- RFC4 (replication factor C subunit 4)
- RRM1 (ribonucleotide reductase catalytic subunit M1)
- RRM2 (ribonucleotide reductase regulatory subunit M2)
- SFRP1 (secreted frizzled related protein 1)
- SLC16A3 (solute carrier family 16 member 3)
- TOP2A (DNA topoisomerase II alpha)
- TYMS (thymidylate synthetase)
- WARS1 (tryptophanyl-tRNA synthetase 1)
- XIST (X inactive specific transcript)
- ZWINT (ZW10 interacting kinetochore protein)

Gene list: BRD-A87137733_GSK-690693_HS578T_24_h_1.11_um
